Gene list: BRD-K86761848_-666_HEPG2_6.0_h_10.0_um
Species: Homo sapiens
Database: Harmonizome dataset LINCS L1000 CMAP Signatures of Differentially Expressed Genes for Small Molecules
Set type: small molecule perturbation
Association: gene-small molecule associations by differential expression of gene following small molecule perturbation
Measurement: gene expression by L1000 assay

Increased expression (121):
- CENPU (centromere protein U)
- MTSS1 (MTSS I-BAR domain containing 1)
- NQO1 (NAD(P)H quinone dehydrogenase 1)
- EPRS1 (glutamyl-prolyl-tRNA synthetase 1)
- CYP1B1 (cytochrome P450 family 1 subfamily B member 1)
- SERP1 (stress associated endoplasmic reticulum protein 1)
- ATF4 (activating transcription factor 4)
- AKR1C3 (aldo-keto reductase family 1 member C3)
- KLF4 (KLF transcription factor 4)
- MYO10 (myosin X)
- AKR1C2 (aldo-keto reductase family 1 member C2)
- RIPK2 (receptor interacting serine/threonine kinase 2)
- NIBAN1 (niban apoptosis regulator 1)
- HMGCR (3-hydroxy-3-methylglutaryl-CoA reductase)
- CSTA (cystatin A)
- CEACAM5 (CEA cell adhesion molecule 5)
- SERPINE1 (serpin family E member 1)
- PLPP3 (phospholipid phosphatase 3)
- GARS1 (glycyl-tRNA synthetase 1)
- TAF1D (TATA-box binding protein associated factor, RNA polymerase I subunit D)
- GABPB1 (GA binding protein transcription factor subunit beta 1)
- SNAPC1 (small nuclear RNA activating complex polypeptide 1)
- CCNB1IP1 (cyclin B1 interacting protein 1)
- NUPR1 (nuclear protein 1, transcriptional regulator)
- BHLHE40 (basic helix-loop-helix family member e40)
- TBC1D9 (TBC1 domain family member 9)
- RIOK3 (RIO kinase 3)
- CEACAM6 (CEA cell adhesion molecule 6)
- CD99 (CD99 molecule (Xg blood group))
- CHN2 (chimerin 2)
- ZZZ3 (zinc finger ZZ-type containing 3)
- CLIC4 (CLIC family member 4)
- FOXJ3 (forkhead box J3)
- ATF1 (activating transcription factor 1)
- CCDC59 (coiled-coil domain containing 59)
- AKR1C1 (aldo-keto reductase family 1 member C1)
- ZNF451 (zinc finger protein 451)
- TNFRSF10B (TNF receptor superfamily member 10b)
- MAP1LC3B (microtubule associated protein 1 light chain 3 beta)
- DDX21 (DExD-box helicase 21)
- SPAG9 (sperm associated antigen 9)
- XBP1 (X-box binding protein 1)
- KLF2 (KLF transcription factor 2)
- SNHG32 (small nucleolar RNA host gene 32)
- TARS1 (threonyl-tRNA synthetase 1)
- CST3 (cystatin C)
- FOSL1 (FOS like 1, AP-1 transcription factor subunit)
- CSGALNACT1 (chondroitin sulfate N-acetylgalactosaminyltransferase 1)
- PDLIM5 (PDZ and LIM domain 5)
- ATF3 (activating transcription factor 3)
- EIF5A (eukaryotic translation initiation factor 5A)
- NKX3-1 (NK3 homeobox 1)
- MBNL2 (muscleblind like splicing regulator 2)
- TFF1 (trefoil factor 1)
- FOLH1 (folate hydrolase 1)
- PER1 (period circadian regulator 1)
- RETREG1 (reticulophagy regulator 1)
- NFIL3 (nuclear factor, interleukin 3 regulated)
- DDX3Y (DEAD-box helicase 3 Y-linked)
- ENPP2 (ectonucleotide pyrophosphatase/phosphodiesterase 2)
- LRRFIP1 (LRR binding FLII interacting protein 1)
- ZFP36 (ZFP36 zinc finger CCCH-type)
- HNRNPA1 (heterogeneous nuclear ribonucleoprotein A1)
- HERPUD1 (homocysteine inducible ER protein with ubiquitin like domain 1)
- 1060P11.3
- WAC (WW domain containing adaptor with coiled-coil)
- COBL (cordon-bleu WH2 repeat protein)
- PRKACB (protein kinase cAMP-activated catalytic subunit beta)
- VCAN (versican)
- GFPT1 (glutamine--fructose-6-phosphate transaminase 1)
- NET1 (neuroepithelial cell transforming 1)
- CEBPG (CCAAT enhancer binding protein gamma)
- SMAD3 (SMAD family member 3)
- CYTH1 (cytohesin 1)
- ARMCX3 (armadillo repeat containing X-linked 3)
- SHMT2 (serine hydroxymethyltransferase 2)
- DNAJC12 (DnaJ heat shock protein family (Hsp40) member C12)
- SFRP1 (secreted frizzled related protein 1)
- PPP3CA (protein phosphatase 3 catalytic subunit alpha)
- MX2 (MX dynamin like GTPase 2)
- NFE2L2 (NFE2 like bZIP transcription factor 2)
- ACBD3 (acyl-CoA binding domain containing 3)
- ARHGEF2 (Rho/Rac guanine nucleotide exchange factor 2)
- RAB40B (RAB40B, member RAS oncogene family)
- SPARC (secreted protein acidic and cysteine rich)
- DDIT3 (DNA damage inducible transcript 3)
- JMJD1C (jumonji domain containing 1C)
- SLC7A11 (solute carrier family 7 member 11)
- PLCB1 (phospholipase C beta 1)
- FOXO3 (forkhead box O3)
- JUND (JunD proto-oncogene, AP-1 transcription factor subunit)
- RYBP (RING1 and YY1 binding protein)
- DNAJB9 (DnaJ heat shock protein family (Hsp40) member B9)
- MTHFD2 (methylenetetrahydrofolate dehydrogenase (NADP+ dependent) 2, methenyltetrahydrofolate cyclohydrolase)
- SOX9 (SRY-box transcription factor 9)
- H1-0 (H1.0 linker histone)
- PCK2 (phosphoenolpyruvate carboxykinase 2, mitochondrial)
- IFRD1 (interferon related developmental regulator 1)
- CHIC2 (cysteine rich hydrophobic domain 2)
- MAP7 (microtubule associated protein 7)
- TRIB3 (tribbles pseudokinase 3)
- OAS1 (2'-5'-oligoadenylate synthetase 1)
- NTRK2 (neurotrophic receptor tyrosine kinase 2)
- SC5D (sterol-C5-desaturase)
- IFI44L (interferon induced protein 44 like)
- TFF3 (trefoil factor 3)
- AARS1 (alanyl-tRNA synthetase 1)
- ZCCHC8 (zinc finger CCHC-type containing 8)
- MYC (MYC proto-oncogene, bHLH transcription factor)
- SLC3A2 (solute carrier family 3 member 2)
- ZMIZ1 (zinc finger MIZ-type containing 1)
- SEC31A (SEC31 homolog A, COPII component)
- ANXA5 (annexin A5)
- KRCC1 (lysine rich coiled-coil 1)
- CCNG2 (cyclin G2)
- GRB10 (growth factor receptor bound protein 10)
- HMOX1 (heme oxygenase 1)
- PER2 (period circadian regulator 2)
- ASNS (asparagine synthetase (glutamine-hydrolyzing))
- DDIT4 (DNA damage inducible transcript 4)
- COL9A3 (collagen type IX alpha 3 chain)

Decreased expression (65):
ACTG2, ADH1B, ATP2B4, BMP4, C1orf116, CAV1, CHI3L1, CHRDL1, CLIC5, COL1A2, COL3A1, CRELD2, CXCL5, CYP4B1, DES, EMP2, FHOD3, FLG, FXYD6, GJA1, GRWD1, HPGD, HSPA1A, HSPA8, IL13RA2,
ITGA8, KRT19, LAPTM4B, LPCAT1, LTBP1, LUM, MCM4, METRN, MMP10, MRPS16, NELL2, NLRP2, NXN, OBSL1, PCDH7, PDZK1IP1, PEG10, PGK1, PLA2G2A, PRUNE2, PSMD2, PSRC1, RARRES2, S100A8, SDC1,
SERPING1, SLPI, SYNM, TAX1BP3, TFPI2, TFRC, TMEM158, TNFSF10, TNNT1, TSPAN3, TUBA4A, VTCN1, WFS1, XIST, ZIC1
